# CPC006 JHUEM2 6H-pp-110-22.2

Organism: Homo sapiens
Source: Enrichr library LINCS L1000 Chem Pert
Set type: genes differentially expressed after treatment with a drug or compound
Resource: https://clue.io/

Up-regulated or higher (87):
- AOX1 (aldehyde oxidase 1)
- MT1G (metallothionein 1G)
- KPNB1 (karyopherin subunit beta 1)
- ANKRD26 (ankyrin repeat domain 26)
- NCR3 (natural cytotoxicity triggering receptor 3)
- ESR1 (estrogen receptor 1)
- CLU (clusterin)
- UCP3 (uncoupling protein 3)
- CD33 (CD33 molecule)
- PRPF18 (pre-mRNA processing factor 18)
- TIPARP (TCDD inducible poly(ADP-ribose) polymerase)
- KCND3 (potassium voltage-gated channel subfamily D member 3)
- ATP9A (ATPase phospholipid transporting 9A)
- ITM2B (integral membrane protein 2B)
- CD40 (CD40 molecule)
- NR3C1 (nuclear receptor subfamily 3 group C member 1)
- CYP2J2 (cytochrome P450 family 2 subfamily J member 2)
- IGFALS (insulin like growth factor binding protein acid labile subunit)
- CXCR6 (C-X-C motif chemokine receptor 6)
- ANK2 (ankyrin 2)
- IGF2BP2 (insulin like growth factor 2 mRNA binding protein 2)
- SPICE1 (spindle and centriole associated protein 1)
- DPP3 (dipeptidyl peptidase 3)
- DTNA (dystrobrevin alpha)
- ZNF365 (zinc finger protein 365)
- DCPH1 (damage control phosphatase 1)
- KCNK5 (potassium two pore domain channel subfamily K member 5)
- PRAMEF11 (PRAME family member 11)
- RRAGA (Ras related GTP binding A)
- POLR1HASP (POLR1H antisense, pseudogene)
- MTMR7 (myotubularin related protein 7)
- TRAM2 (translocation associated membrane protein 2)
- MAP2K2 (mitogen-activated protein kinase kinase 2)
- IL17RC (interleukin 17 receptor C)
- MARCKS (myristoylated alanine rich protein kinase C substrate)
- CCDC85B (coiled-coil domain containing 85B)
- ETV2 (ETS variant transcription factor 2)
- PTMA (prothymosin alpha)
- H2BC8 (H2B clustered histone 8)
- MVB12B (multivesicular body subunit 12B)
- IMPG1 (interphotoreceptor matrix proteoglycan 1)
- ATXN2L (ataxin 2 like)
- GAPDH (glyceraldehyde-3-phosphate dehydrogenase)
- ZNRF4 (zinc and ring finger 4)
- USP22 (ubiquitin specific peptidase 22)
- NOX4 (NADPH oxidase 4)
- ADGRV1 (adhesion G protein-coupled receptor V1)
- ZRSR2 (zinc finger CCCH-type, RNA binding motif and serine/arginine rich 2)
- ATP2B1 (ATPase plasma membrane Ca2+ transporting 1)
- IL16 (interleukin 16)
- MEIS3P1 (Meis homeobox 3 pseudogene 1)
- HAVCR1 (hepatitis A virus cellular receptor 1)
- ZP2 (zona pellucida glycoprotein 2)
- SYNRG (synergin gamma)
- ADAR (adenosine deaminase RNA specific)
- FOSL1 (FOS like 1, AP-1 transcription factor subunit)
- CTBP2 (C-terminal binding protein 2)
- ZKSCAN5 (zinc finger with KRAB and SCAN domains 5)
- LAMP1 (lysosome associated membrane protein 1)
- MTCL1 (microtubule crosslinking factor 1)
- RASA1 (RAS p21 protein activator 1)
- CBLL1 (Cbl proto-oncogene like 1)
- OR7C1 (olfactory receptor family 7 subfamily C member 1)
- LMX1B (LIM homeobox transcription factor 1 beta)
- AFTPH (aftiphilin)
- NBR1 (NBR1 autophagy cargo receptor)
- KDM4C (lysine demethylase 4C)
- GAR1 (GAR1 ribonucleoprotein)
- RAD50 (RAD50 double strand break repair protein)
- ERG (ETS transcription factor ERG)
- ITPK1 (inositol-tetrakisphosphate 1-kinase)
- SIGLEC8 (sialic acid binding Ig like lectin 8)
- TM4SF1 (transmembrane 4 L six family member 1)
- CCNA2 (cyclin A2)
- PSEN2 (presenilin 2)
- ITGB3 (integrin subunit beta 3)
- ADAM10 (ADAM metallopeptidase domain 10)
- ZNF473 (zinc finger protein 473)
- ETF1 (eukaryotic translation termination factor 1)
- ABCD3 (ATP binding cassette subfamily D member 3)
- IDUA (alpha-L-iduronidase)
- MARS1 (methionyl-tRNA synthetase 1)
- KBTBD11 (kelch repeat and BTB domain containing 11)
- CAV2 (caveolin 2)
- SMYD3 (SET and MYND domain containing 3)
- ANAPC5 (anaphase promoting complex subunit 5)
- CCDC15 (coiled-coil domain containing 15)

Down-regulated or lower (104):
AASS, ABCC8, AKR7A2, ANKRA2, AP3S2, APBA2, APMAP, ARHGAP35, ARID5B, ARPC2, ARPP19, ASGR2, ATG4B, ATP5MJ, ATP6V0A2, ATXN7L1, BABAM2, BCL7A, BHMT, BMP1, BMP5, BSPRY, BZW1, C11orf71, C19orf53,
CAMK2A, CAPN10, CAPN6, CCL4, CCNC, CD55, CDK16, CEBPE, CENPC, CHML, CIB2, CILP, CLEC11A, CNTNAP1, COL11A2, COX5B, CPOX, CPPED1, CRB1, DAG1, DEPDC5, DKC1, DNAJC22, DUSP26, E4F1,
EED, EEF1D, EIF4EBP1, EML3, EPB41L1, EPS8L2, ERAL1, ESR1, FAM13A, FAS, FGA, FIRRM, FKBP4, FOS, GDPD5, GGA1, GP2, GRIA3, GTF2E2, H3C11, HLA-DMA, HNRNPH2, HOXD10, IDH2, IFNA2,
KRT10, LCOR, LPGAT1, NFATC4, OGDH, PCNX4, PIK3R4, POLG2, PRKCQ, PTPRF, RFX5, RXYLT1, SEC23A, SLC35F6, SMIM2, STK10, STK25, TCERG1, TEDC2, TGFBR2, TNFRSF21, TSEN2, UBE3B, WASHC3, ZMIZ1,
ZMYM2, ZSCAN18, ZSCAN2, ZSCAN5A
